Pyridoxine (hydrochloride)_NCI-H2030
Homo sapiens, Harmonizome dataset Tahoe Therapeutics Tahoe 100M Perturbation Atlas

Pyridoxine (hydrochloride) perturbation in NCI-H2030 cell line (Tahoe Therapeutics)

Set type: drug perturbation
Association: gene-drug perturbation associations by differential expression of gene following drug perturbation
Measurement: gene expression by RNA-seq

Increased expression (100):
IGFBP3, AKAP12, PDE4D, GAPDH, VIM, HSP90AA1, IGF2, PYGL, GPRC5A, SRRM2, EEF2, FLNA, PM20D1, TPM3, SPTBN1, BASP1, ARHGAP26, BNIP3L, ITGA2, CITED2, DYNC1H1, GRAMD1B, APLP2, MACF1, DOCK5,
KTN1, MAML3, FMNL2, PPP3CA, FGB, HSP90B1, UBC, DOCK4, ATXN1, CALR, MYH9, GLIS3, STAT3, HDGF, MCL1, ITGB1, FOS, P4HA1, EDIL3, PLOD2, HSP90AB1, TTC28, IQGAP1, FOSB, EIF5,
ENO1, PDIA3, SVIL, PDE8A, PKM, PITPNC1, MSN, PABPC1, PFN1, SFTPA2, PCBP2, NEBL, UBASH3B, KIAA0319, LAMB1, SCD, AHR, EXOC6B, ANXA1, MAP1LC3B, CLU, AGAP1, SAMD4A, S100A6, LAMC1,
FLNB, GALNT2, BRD2, FAM107B, RPL3, KDM2A, AKAP13, PPFIBP1, MYOF, PDE10A, TBC1D5, SEMA3C, HNRNPA1, CMIP, SYNE2, S100A10, ADM, BMPR2, ALCAM, JUN, TLN1, SLMAP, EXOC4, ARHGAP12, SLC2A3

Decreased expression (100):
- ROBO2 (roundabout guidance receptor 2)
- HSPA5 (heat shock protein family A (Hsp70) member 5)
- TFPI2 (tissue factor pathway inhibitor 2)
- ANKRD11 (ankyrin repeat domain 11)
- ZFAND3 (zinc finger AN1-type containing 3)
- WDR43 (WD repeat domain 43)
- RBM39 (RNA binding motif protein 39)
- PUM2 (pumilio RNA binding family member 2)
- TMSB10 (thymosin beta 10)
- CYP1B1 (cytochrome P450 family 1 subfamily B member 1)
- HNRNPA2B1 (heterogeneous nuclear ribonucleoprotein A2/B1)
- RPL23 (ribosomal protein L23)
- SLC7A11 (solute carrier family 7 member 11)
- SRGAP1 (SLIT-ROBO Rho GTPase activating protein 1)
- RAD21 (RAD21 cohesin complex component)
- EGR1 (early growth response 1)
- HNRNPH1 (heterogeneous nuclear ribonucleoprotein H1)
- TM4SF1 (transmembrane 4 L six family member 1)
- EIF3H (eukaryotic translation initiation factor 3 subunit H)
- TRIO (trio Rho guanine nucleotide exchange factor)
- NAP1L1 (nucleosome assembly protein 1 like 1)
- NHSL1 (NHS like 1)
- MARCHF6 (membrane associated ring-CH-type finger 6)
- KCNQ5 (potassium voltage-gated channel subfamily Q member 5)
- UBR5 (ubiquitin protein ligase E3 component n-recognin 5)
- PARD3 (par-3 family cell polarity regulator)
- RAB7A (RAB7A, member RAS oncogene family)
- NUP98 (nucleoporin 98 and 96 precursor)
- ECT2 (epithelial cell transforming 2)
- ERO1A (endoplasmic reticulum oxidoreductase 1 alpha)
- STRN3 (striatin 3)
- GARS1 (glycyl-tRNA synthetase 1)
- RPLP1 (ribosomal protein lateral stalk subunit P1)
- ZFR (zinc finger RNA binding protein)
- AP2B1 (adaptor related protein complex 2 subunit beta 1)
- NOP58 (NOP58 ribonucleoprotein)
- EIF3E (eukaryotic translation initiation factor 3 subunit E)
- KDM3A (lysine demethylase 3A)
- RPS21 (ribosomal protein S21)
- NEDD4L (NEDD4 like E3 ubiquitin protein ligase)
- TFPI (tissue factor pathway inhibitor)
- EWSR1 (EWS RNA binding protein 1)
- RHEB (Ras homolog, mTORC1 binding)
- CNOT1 (CCR4-NOT transcription complex subunit 1)
- ZFAND6 (zinc finger AN1-type containing 6)
- HIF1A (hypoxia inducible factor 1 subunit alpha)
- NRG1 (neuregulin 1)
- EIF1 (eukaryotic translation initiation factor 1)
- FOXO3 (forkhead box O3)
- RAB10 (RAB10, member RAS oncogene family)
- COTL1 (coactosin like F-actin binding protein 1)
- RPL19 (ribosomal protein L19)
- CYRIB (CYFIP related Rac1 interactor B)
- WAC (WW domain containing adaptor with coiled-coil)
- DDX5 (DEAD-box helicase 5)
- PTK2 (protein tyrosine kinase 2)
- G2E3 (G2/M-phase specific E3 ubiquitin protein ligase)
- AGO2 (argonaute RISC catalytic component 2)
- LRPPRC (leucine rich pentatricopeptide repeat containing)
- RBM25 (RNA binding motif protein 25)
- ZNF644 (zinc finger protein 644)
- MAPK8 (mitogen-activated protein kinase 8)
- TNPO1 (transportin 1)
- TMEM87A (transmembrane protein 87A)
- GNB1 (G protein subunit beta 1)
- RAB2A (RAB2A, member RAS oncogene family)
- MT2A (metallothionein 2A)
- BABAM2 (BRISC and BRCA1 A complex member 2)
- AK1 (adenylate kinase 1)
- AHCTF1 (AT-hook containing transcription factor 1)
- ZC3HAV1 (zinc finger CCCH-type containing, antiviral 1)
- USP3 (ubiquitin specific peptidase 3)
- PSME4 (proteasome activator subunit 4)
- DYRK1A (dual specificity tyrosine phosphorylation regulated kinase 1A)
- HP1BP3 (heterochromatin protein 1 binding protein 3)
- CRIM1 (cysteine rich transmembrane BMP regulator 1)
- PPP2R2A (protein phosphatase 2 regulatory subunit Balpha)
- ADGRG6 (adhesion G protein-coupled receptor G6)
- TM9SF3 (transmembrane 9 superfamily member 3)
- SENP6 (SUMO specific peptidase 6)
- PHF3 (PHD finger protein 3)
- MARCHF7 (membrane associated ring-CH-type finger 7)
- CAPZB (capping actin protein of muscle Z-line subunit beta)
- ASXL1 (ASXL transcriptional regulator 1)
- TPT1 (tumor protein, translationally-controlled 1)
- RPL4 (ribosomal protein L4)
- GNAS (GNAS complex locus)
- MAP3K20 (mitogen-activated protein kinase kinase kinase 20)
- CTBP2 (C-terminal binding protein 2)
- PFDN2 (prefoldin subunit 2)
- RPL35A (ribosomal protein L35a)
- RPS23 (ribosomal protein S23)
- ZNF804A (zinc finger protein 804A)
- CDKAL1 (CDKAL1 threonylcarbamoyladenosine tRNA methylthiotransferase)
- ZEB1 (zinc finger E-box binding homeobox 1)
- SREK1 (splicing regulatory glutamic acid and lysine rich protein 1)
- RBM33 (RNA binding motif protein 33)
- DENND4A (DENN domain containing 4A)
- RPS24 (ribosomal protein S24)
- OLA1 (Obg like ATPase 1)
